# CPC006 SNUC4 6H-BRD-K10705233-40.0

Organism: Homo sapiens
Source: Enrichr library LINCS L1000 Chem Pert
Set type: genes differentially expressed after treatment with a drug or compound
Resource: https://clue.io/

Up-regulated or higher (76):
- DEFB1 (defensin beta 1)
- PRKAG2 (protein kinase AMP-activated non-catalytic subunit gamma 2)
- CBFA2T2 (CBFA2/RUNX1 partner transcriptional co-repressor 2)
- CMAS (cytidine monophosphate N-acetylneuraminic acid synthetase)
- SYNRG (synergin gamma)
- TMEM97 (transmembrane protein 97)
- KBTBD2 (kelch repeat and BTB domain containing 2)
- EP300 (EP300 lysine acetyltransferase)
- TRIM13 (tripartite motif containing 13)
- CDK5R1 (cyclin dependent kinase 5 regulatory subunit 1)
- ANKRD12 (ankyrin repeat domain 12)
- CACNG5 (calcium voltage-gated channel auxiliary subunit gamma 5)
- APOOL (apolipoprotein O like)
- PPARG (peroxisome proliferator activated receptor gamma)
- CD55 (CD55 molecule (Cromer blood group))
- ABCA5 (ATP binding cassette subfamily A member 5)
- PLCE1 (phospholipase C epsilon 1)
- ATG9A (autophagy related 9A)
- MVB12B (multivesicular body subunit 12B)
- GRID2 (glutamate ionotropic receptor delta type subunit 2)
- MPP3 (MAGUK p55 scaffold protein 3)
- ZNF783 (zinc finger protein 783)
- KIF5C (kinesin family member 5C)
- GSTZ1 (glutathione S-transferase zeta 1)
- AMDHD2 (amidohydrolase domain containing 2)
- ZNHIT6 (zinc finger HIT-type containing 6)
- KAT8 (lysine acetyltransferase 8)
- ADH5 (alcohol dehydrogenase 5 (class III), chi polypeptide)
- ABCA1 (ATP binding cassette subfamily A member 1)
- NR3C1 (nuclear receptor subfamily 3 group C member 1)
- LSM14A (LSM14A mRNA processing body assembly factor)
- CREB1 (cAMP responsive element binding protein 1)
- NKAPD1 (NKAP domain containing 1)
- HDC (histidine decarboxylase)
- ALOX5AP (arachidonate 5-lipoxygenase activating protein)
- XPNPEP2 (X-prolyl aminopeptidase 2)
- FTSJ1 (FtsJ RNA 2'-O-methyltransferase 1)
- ASRGL1 (asparaginase and isoaspartyl peptidase 1)
- PCLAF (PCNA clamp associated factor)
- ZNF821 (zinc finger protein 821)
- ACTG1 (actin gamma 1)
- CLN3 (CLN3 lysosomal/endosomal transmembrane protein, battenin)
- MAN2B1 (mannosidase alpha class 2B member 1)
- ITIH3 (inter-alpha-trypsin inhibitor heavy chain 3)
- CD81 (CD81 molecule)
- ADRB3 (adrenoceptor beta 3)
- ZNF862 (zinc finger protein 862)
- MTERF3 (mitochondrial transcription termination factor 3)
- AKT1 (AKT serine/threonine kinase 1)
- IGHM (immunoglobulin heavy constant mu)
- BHLHE40 (basic helix-loop-helix family member e40)
- CTNNAL1 (catenin alpha like 1)
- COG7 (component of oligomeric golgi complex 7)
- CDHR1 (cadherin related family member 1)
- CXXC1 (CXXC finger protein 1)
- GAPVD1 (GTPase activating protein and VPS9 domains 1)
- FSTL3 (follistatin like 3)
- COPS7B (COP9 signalosome subunit 7B)
- ZNHIT2 (zinc finger HIT-type containing 2)
- CCDC106 (coiled-coil domain containing 106)
- PMAIP1 (phorbol-12-myristate-13-acetate-induced protein 1)
- CREB3L1 (cAMP responsive element binding protein 3 like 1)
- ASS1 (argininosuccinate synthase 1)
- ZNF83 (zinc finger protein 83)
- NRF1 (nuclear respiratory factor 1)
- PSME4 (proteasome activator subunit 4)
- MARS1 (methionyl-tRNA synthetase 1)
- CCDC22 (CCC complex scaffolding subunit CCDC22)
- CRHR1 (corticotropin releasing hormone receptor 1)
- ERLIN1 (ER lipid raft associated 1)
- SMG7-AS1 (SMG7 antisense RNA 1)
- GAPDH (glyceraldehyde-3-phosphate dehydrogenase)
- BMP3 (bone morphogenetic protein 3)
- CBLL1 (Cbl proto-oncogene like 1)
- PAX4 (paired box 4)
- DBP (D-box binding PAR bZIP transcription factor)

Down-regulated or lower (52):
ADRA1A, AHNAK, AMZ2, ANKRD36BP2, ARL6IP4, ARMCX6, ASGR1, ATF7IP, ATN1, ATOX1, ATP6V1E1, AURKA, BCL2, CADM3, CASKIN2, CD320, CD4, CDC5L, CDKN2A, COPZ1, CRISP3, CRK, CTNNA1, CTSD, CYP1A1,
DHRS2, EDNRA, EHD1, EPS8, EYA2, FKBP4, GM2A, GNAS, HOXD10, ICAM1, IDE, IL13RA1, INPP1, ITGB5, KCNJ12, LHCGR, MTCL1, MYBL2, NPBWR2, PHGDH, PIN1, PMP22, RECK, RPL39L, TMEM267,
TUBB6, UBE2L6
